NFAM1
Homo sapiens, Harmonizome dataset LINCS L1000 CMAP CRISPR Knockout Consensus Signatures

NFAT activating protein with ITAM motif 1. The protein encoded by this gene is a type I membrane receptor that activates cytokine gene promoters such as the IL-13 and TNF-alpha promoters. The encoded protein contains an immunoreceptor tyrosine-based activation motif (ITAM) and is thought to regulate the signaling and development of B-cells. [provided by RefSeq, Jul 2008] (NCBI Entrez Gene Database, 150372)

Link: https://ncbi.nlm.nih.gov/gene/150372
Set type: gene perturbation
Association: gene-gene associations by differential expression of gene A following perturbation of gene B
Measurement: gene expression by L1000 assay

Increased expression (249):
MAP7 RPS4Y1 TMEM158 DNAJA3 S100A8 HS2ST1 VCAM1 RRS1 TPSAB1 SGK1 BMP4 GJA1 SPOCK1 GPNMB GALNT1 SAT1 TPD52L1 PRKACB HOPX CCNA1 EIF1AY SPINK2 ADAMDEC1 NPY RNASE1
MAP3K5 SLC14A1 QPCT GGT1 SLC39A8 SLC38A1 PHACTR2 PMP22 BASP1 RAP2A LXN SERPINE2 TSPAN12 IPO13 CTSD TARP MMP7 MMP1 NNMT PLA2G2A CXCL13 KRAS S100A9 SLC1A1 PRUNE2
RAD23B PCP4 CRYM DAB2 KCNS3 CLCN3 NDFIP1 CD9 HTRA1 TGFB1 SLC26A2 SLC44A4 PDE4D KANK1 AMIGO2 MYBL1 KLK3 ADIRF NPR3 ST3GAL5 KLK2 CLGN BTF3P11 H2AC8 CCNG2
CPA3 ACP3 BRCA1 LUM PTK2B TDP2 PKM SLC27A2 CADM1 ACTR3 PIK3CA ENC1 MFHAS1 CREBL2 HMGN4 BMP6 CD58 TSC22D1 SOSTDC1 BIK KAZN HPGDS OSBPL10 GALNT14 ACOT13
CCNB2 RAB13 CTSB PDLIM3 PERP ALDH3A2 CHI3L2 TRIB2 CITED2 AMACR AOC1 ZBTB38 CHST2 ANGPT1 REXO2 GGTLC1 H2BC5 CSRP3 NPAS2 CNR1 CD38 AMD1 MICAL2 BCL2A1 KDM5D
MSMB ITGAV MALL SLC16A4 WFDC1 PLA2G7 TDO2 TNNT1 ZDHHC6 GADD45A LCN2 TMPRSS2 COMT ABCC4 PLPPR1 HACD1 GUCY1A1 CD46 DGKZ LTF COBLL1 CHP1 WEE1 ATXN10 TNIK
MSMO1 ICA1 SYNE1 CKS2 TXNDC9 TFEC RGS13 BCL7B ST6GALNAC5 GLIPR1 TOB1 IL7R CDK8 WTAP PDE9A CST7 DNAJC12 DRAM1 MMP12 TOX3 EAF2 TRAPPC6A PHLDA2 CPSF4 GBA3
PRKD3 SYPL1 TSPO BBX SLC3A1 SORBS2 ACE2 TPD52 KIF5B LRP8 HOXB13 PCNA MGAT2 SATB2 PPP3CA PEX7 SCRG1 OAZ3 AQP3 PIGK PTPRD SCD CCL2 HS3ST3A1 SLCO4C1
LGR5 P3H2 HEXB HDDC2 CTNND1 HLA-C LGALS2 HPCAL1 CLDN3 FUCA1 SH3BGRL TPST2 SMURF2 EPHA4 NRGN ECM1 MYLIP ST18 FNDC3B STX8 CTBP2 EMC7 MPC2 RHOB NRCAM
ID4 FAM162A NDNF HAVCR1 CDCP1 TM4SF1 COL11A1 VAV3 ARHGEF3 VAMP8 LUZP1 TNFSF4 MTCL1 LYRM4 VPS13A TMEM106B SEPTIN11 DUSP5 ERMP1 CAPZA2 CTSK CCL18 CALB1 TENT5C

Decreased expression (250):
SSBP2, XIC, OXA1L, MX1, ISG15, IFI44L, ALDH7A1, NID1, IFIT1, G0S2, ANO1, IFI27, MGLL, SPRED2, ALB, DEFB1, IFI44, GPC3, LGALS13, NFATC3, PBX3, TUBB2B, COL14A1, UBE2E3, OAS1,
CD93, BST2, CYP4B1, LGALS3BP, PEG10, FGG, KDM6A, PEG3, SCGB2A1, MFAP4, OLFML3, FGB, PDZD2, SCGB2A2, PCOLCE, TNS1, PLLP, ARHGEF40, LAMA2, SELENOP, RTN1, SCGB1D2, PXDN, TTC39A, CX3CR1,
NOTCH3, GAB2, CFD, MEOX2, MBD1, KRT14, RGS5, OLFM1, CRABP2, ALDH2, MUC5AC, SYNGR3, MATN2, POSTN, ITM2A, TADA2A, ASS1, MECOM, KLF6, APOA2, FXYD6, INSR, CLTB, SEPTIN6, COL16A1,
ASPN, SMC1A, COL9A3, ACTA2, KRT1, PRDX2, OAS2, CX3CL1, NES, GABRE, LRRFIP1, RUFY2, ACTG2, COL21A1, STC1, ARMCX2, CLNS1A, MEIS1, ISLR, TFF3, KLF7, JPT2, SLC16A2, MX2, CXCL2,
HAL, MTUS1, ORM1, PTGER3, NEFM, AQP9, CRYBG3, TGFB3, PER1, GAS2, CXCL12, ADGRL2, PCBP1, MYO1B, CES1, IGF1, TMEM204, EGLN3, MYBL2, UCP2, SPINK1, APOB, OGN, COL5A1, L1CAM,
PSMB5, ATF3, FGA, MPP1, PRMT5, DCLRE1C, GOLM1, TMEM255A, ZC2HC1A, ACKR1, AGT, IFITM2, ACACB, SERTAD2, ATP1A2, RIGI, ADAR, EHHADH, SERPINH1, TTR, RET, WFDC2, IL11RA, CDH1, LRRN3,
ARID4A, XAF1, FA2H, AKR1B10, MFAP2, IRF9, COL15A1, STMN2, NCF2, GPR183, APOH, FMO2, TJP2, GLT8D2, ANKRD11, ASAP1, MAGED2, GCH1, XPO7, AHSG, SALL2, KIF2C, ASNS, IFITM1, CHD9,
HLA-DQA1, THBS2, ANXA3, IFIT3, GALNT6, NFIB, C4BPB, SRSF6, SLC43A3, ELOVL2, GNAQ, TUBB2A, PLCE1, SYBU, SLIT2, GOLGB1, ZFHX4, CYP1A1, AFF1, PLXDC1, TFAP2C, NID2, HERC5, ITIH2, OAS3,
COL18A1, JARID2, CFH, ARG1, DIDO1, TLE1, OXTR, TMEM131L, IFI6, RRAD, CLDN5, THBS4, PDE8A, ANXA9, KDR, GYG2, CDH5, OLFML1, TMT1A, ESD, ADGRG2, CD99, SP110, PER3, IFI16,
SLC17A6, SETBP1, AFP, OCRL, MAP2K6, AMPD3, ITGA4, FGL1, F2RL1, ALDH1A2, MSX1, JAK1, CA2, FOXN3, ADH1B, FTO, SELENBP1, ACOT7, PAN2, XPC, SPRY4, THY1, HSPA6, F3, CDK5RAP3
